# Levobupivacaine (hydrochloride)_C32

Organism: Homo sapiens
Source: Harmonizome dataset Tahoe Therapeutics Tahoe 100M Perturbation Atlas
Set type: drug perturbation
Association: gene-drug perturbation associations by differential expression of gene following drug perturbation
Measurement: gene expression by RNA-seq

Levobupivacaine (hydrochloride) perturbation in C32 cell line (Tahoe Therapeutics)

Increased expression (100):
IGFBP3 NDRG1 EEF2 PABPC1 CALR NUP58 CABIN1 RBPJ CALD1 COPA P4HA1 KIRREL1 IGFBP5 VEGFA HSP90AB1 RPL3 PTPRJ SRRM2 RACK1 HILPDA HNRNPA1 GDF15 MIDEAS CALU APLP2
CCNL1 POTEF CD109 DYNC1H1 YBX1 EGR1 UBA6 P4HB TBL1XR1 RNF145 SFPQ MKRN1 DDX41 PRKAR1A DCAF8 RBM26 SMG1 PPFIA4 SET MACF1 TPM3 NFAT5 AHCYL2 EIF4G1 HNRNPC
CLIC4 FLNA HIVEP2 FYN CTBP2 PPME1 NFE2L1 TPR CUX1 ZCCHC7 MYO5A PTPRM ITPR1 TMTC2 HSP90B1 PRRC2C SERINC3 MYH9 ZFYVE16 SNX13 SEPTIN9 SCARB1 BRWD1 ITCH ESYT2
GPATCH2L SRRM1 CUL3 HNRNPU VMP1 RBM39 GNPDA1 HDAC9 FBXO42 SETD5 WDFY3 MRTFA AKAP9 RAPGEF2 WDR43 SETBP1 RAB11FIP3 LARGE1 BNIP3L FAM91A1 RAD51B BPNT2 PICALM PTK2 ATP6AP2

Decreased expression (100):
- GAPDH (glyceraldehyde-3-phosphate dehydrogenase)
- SERPINE2 (serpin family E member 2)
- NAMPT (nicotinamide phosphoribosyltransferase)
- VIM (vimentin)
- IFI16 (interferon gamma inducible protein 16)
- GPC6 (glypican 6)
- HIVEP3 (HIVEP zinc finger 3)
- TNNC1 (troponin C1, slow skeletal and cardiac type)
- IER3 (immediate early response 3)
- NLGN1 (neuroligin 1)
- TNFRSF19 (TNF receptor superfamily member 19)
- MT2A (metallothionein 2A)
- FRMD4A (FERM domain containing 4A)
- MDGA2 (MAM domain containing glycosylphosphatidylinositol anchor 2)
- PITPNC1 (phosphatidylinositol transfer protein cytoplasmic 1)
- TMSB10 (thymosin beta 10)
- HLA-B (major histocompatibility complex, class I, B)
- WSB1 (WD repeat and SOCS box containing 1)
- ICAM1 (intercellular adhesion molecule 1)
- IGF1R (insulin like growth factor 1 receptor)
- RTN4 (reticulon 4)
- ACTG1 (actin gamma 1)
- HIF1A (hypoxia inducible factor 1 subunit alpha)
- ARL6IP1 (ARL6 interacting reticulophagy regulator 1)
- PCDH7 (protocadherin 7)
- TPT1 (tumor protein, translationally-controlled 1)
- MT1X (metallothionein 1X)
- IFRD1 (interferon related developmental regulator 1)
- FMN1 (formin 1)
- ASPH (aspartate beta-hydroxylase)
- TM4SF1 (transmembrane 4 L six family member 1)
- ZMYND8 (zinc finger MYND-type containing 8)
- PDE10A (phosphodiesterase 10A)
- SMYD3 (SET and MYND domain containing 3)
- FBXO32 (F-box protein 32)
- SLC25A36 (solute carrier family 25 member 36)
- PRKRIP1 (PRKR interacting protein 1)
- NPR2 (natriuretic peptide receptor 2)
- A2M (alpha-2-macroglobulin)
- RRBP1 (ribosome binding protein 1)
- CAV1 (caveolin 1)
- S100A6 (S100 calcium binding protein A6)
- OSMR (oncostatin M receptor)
- SFTPA2 (surfactant protein A2)
- MACROD2 (mono-ADP ribosylhydrolase 2)
- OGA (O-GlcNAcase)
- ANXA2 (annexin A2)
- NPC1 (NPC intracellular cholesterol transporter 1)
- CHSY1 (chondroitin sulfate synthase 1)
- RAD21 (RAD21 cohesin complex component)
- IL1RAP (interleukin 1 receptor accessory protein)
- APP (amyloid beta precursor protein)
- PRELID2 (PRELI domain containing 2)
- AHNAK (AHNAK nucleoprotein)
- BABAM2 (BRISC and BRCA1 A complex member 2)
- NHSL1 (NHS like 1)
- PNPLA8 (patatin like domain 8, phospholipase A2)
- ARHGAP5 (Rho GTPase activating protein 5)
- POLR2A (RNA polymerase II subunit A)
- IMMP2L (inner mitochondrial membrane peptidase subunit 2)
- STAT1 (signal transducer and activator of transcription 1)
- ATXN1 (ataxin 1)
- SLC5A3 (solute carrier family 5 member 3)
- TMEM263 (transmembrane protein 263)
- RPLP1 (ribosomal protein lateral stalk subunit P1)
- ATP2B1 (ATPase plasma membrane Ca2+ transporting 1)
- RPS6KA3 (ribosomal protein S6 kinase A3)
- SIPA1L1 (signal induced proliferation associated 1 like 1)
- ZNF292 (zinc finger protein 292)
- NCOA7 (nuclear receptor coactivator 7)
- SPRED1 (sprouty related EVH1 domain containing 1)
- S100A10 (S100 calcium binding protein A10)
- ANKRD10 (ankyrin repeat domain 10)
- WWTR1 (WW domain containing transcription regulator 1)
- RHOJ (ras homolog family member J)
- TRIM9 (tripartite motif containing 9)
- FN1 (fibronectin 1)
- CPEB2 (cytoplasmic polyadenylation element binding protein 2)
- PTGS2 (prostaglandin-endoperoxide synthase 2)
- LGALS1 (galectin 1)
- ZNF608 (zinc finger protein 608)
- VDAC1 (voltage dependent anion channel 1)
- BRIP1 (BRCA1 interacting DNA helicase 1)
- EYA1 (EYA transcriptional coactivator and phosphatase 1)
- MYL12A (myosin light chain 12A)
- AFAP1 (actin filament associated protein 1)
- IRF2BP2 (interferon regulatory factor 2 binding protein 2)
- LOC112694756 (uncharaterized LOC112694756)
- ARPC2 (actin related protein 2/3 complex subunit 2)
- PHF20 (PHD finger protein 20)
- BICD1 (BICD cargo adaptor 1)
- ACSL3 (acyl-CoA synthetase long chain family member 3)
- SMARCC1 (SWI/SNF related BAF chromatin remodeling complex subunit C1)
- KDM3A (lysine demethylase 3A)
- INSIG1 (insulin induced gene 1)
- RNF24 (ring finger protein 24)
- PGK1 (phosphoglycerate kinase 1)
- SDC2 (syndecan 2)
- RHEB (Ras homolog, mTORC1 binding)
- ABI2 (abl interactor 2)
